CPC009 PC3 24H-vorinostat-10.0
Homo sapiens, Enrichr library LINCS L1000 Chem Pert

Set type: genes differentially expressed after treatment with a drug or compound
Resource: https://clue.io/

Up-regulated or higher (130):
- PIN1P1 (peptidylprolyl cis/trans isomerase, NIMA-interacting 1 pseudogene 1)
- KCTD14 (potassium channel tetramerization domain containing 14)
- NPR2 (natriuretic peptide receptor 2)
- COPS7B (COP9 signalosome subunit 7B)
- ALDH1B1 (aldehyde dehydrogenase 1 family member B1)
- PIGF (phosphatidylinositol glycan anchor biosynthesis class F)
- PBX1 (PBX homeobox 1)
- ZNF355P (zinc finger protein 355, pseudogene)
- CDK10 (cyclin dependent kinase 10)
- PATJ (PATJ crumbs cell polarity complex component)
- HAVCR1 (hepatitis A virus cellular receptor 1)
- PDE3B (phosphodiesterase 3B)
- PID1 (phosphotyrosine interaction domain containing 1)
- CA5BP1 (carbonic anhydrase 5B pseudogene 1)
- LEPR (leptin receptor)
- DR1 (down-regulator of transcription 1)
- NEUROG3 (neurogenin 3)
- GHR (growth hormone receptor)
- CDKN2A (cyclin dependent kinase inhibitor 2A)
- ATXN2L (ataxin 2 like)
- BCL7C (BAF chromatin remodeling complex subunit BCL7C)
- CCND1 (cyclin D1)
- CD58 (CD58 molecule)
- GOLGA1 (golgin A1)
- ITPR1 (inositol 1,4,5-trisphosphate receptor type 1)
- ZNF814 (zinc finger protein 814)
- TAF4 (TATA-box binding protein associated factor 4)
- ITGBL1 (integrin subunit beta like 1)
- SRCAP (Snf2 related CREBBP activator protein)
- RASA1 (RAS p21 protein activator 1)
- ELK1 (ETS transcription factor ELK1)
- PMEPA1 (prostate transmembrane protein, androgen induced 1)
- SLC2A6 (solute carrier family 2 member 6)
- TFCP2 (transcription factor CP2)
- NR0B1 (nuclear receptor subfamily 0 group B member 1)
- ADH5 (alcohol dehydrogenase 5 (class III), chi polypeptide)
- SERPINA6 (serpin family A member 6)
- ITGB4 (integrin subunit beta 4)
- DKFZP434A062 (uncharacterized LOC26102)
- ACRV1 (acrosomal vesicle protein 1)
- SLC5A6 (solute carrier family 5 member 6)
- LRP4 (LDL receptor related protein 4)
- APMAP (adipocyte plasma membrane associated protein)
- GRK6 (G protein-coupled receptor kinase 6)
- LHCGR (luteinizing hormone/choriogonadotropin receptor)
- PTPRF (protein tyrosine phosphatase receptor type F)
- CALU (calumenin)
- DTX2 (deltex E3 ubiquitin ligase 2)
- EDDM3B (epididymal protein 3B)
- KCNF1 (potassium voltage-gated channel modifier subfamily F member 1)
- AP1S1 (adaptor related protein complex 1 subunit sigma 1)
- WASHC3 (WASH complex subunit 3)
- TAF7L (TATA-box binding protein associated factor 7 like)
- SLCO5A1 (solute carrier organic anion transporter family member 5A1)
- QKI (QKI, KH domain containing RNA binding)
- MAP2K2 (mitogen-activated protein kinase kinase 2)
- MEIS3P1 (Meis homeobox 3 pseudogene 1)
- BCL7A (BAF chromatin remodeling complex subunit BCL7A)
- NEUROD6 (neuronal differentiation 6)
- AKR1C3 (aldo-keto reductase family 1 member C3)
- APOE (apolipoprotein E)
- TLE6 (TLE family member 6, subcortical maternal complex member)
- LAMA3 (laminin subunit alpha 3)
- ZNF813 (zinc finger protein 813)
- SMC1A (structural maintenance of chromosomes 1A)
- CLDN18 (claudin 18)
- EPB41L1 (erythrocyte membrane protein band 4.1 like 1)
- KAZN (kazrin, periplakin interacting protein)
- DCAF11 (DDB1 and CUL4 associated factor 11)
- NCR3 (natural cytotoxicity triggering receptor 3)
- CTSB (cathepsin B)
- PAGR1 (PAXIP1 associated glutamate rich protein 1)
- HLA-DRA (major histocompatibility complex, class II, DR alpha)
- ECEL1 (endothelin converting enzyme like 1)
- ZNF816 (zinc finger protein 816)
- DCTD (dCMP deaminase)
- MAP4K1 (mitogen-activated protein kinase kinase kinase kinase 1)
- SPAG1 (sperm associated antigen 1)
- ATXN1 (ataxin 1)
- NPHP4 (nephrocystin 4)
- NOX4 (NADPH oxidase 4)
- ATP6AP2 (ATPase H+ transporting accessory protein 2)
- CAPN10 (calpain 10)
- SHTN1 (shootin 1)
- PRDX6 (peroxiredoxin 6)
- NBR1 (NBR1 autophagy cargo receptor)
- NPM1 (nucleophosmin 1)
- RENBP (renin binding protein)
- NEU2 (neuraminidase 2)
- ARID1A (AT-rich interaction domain 1A)
- AP1S2 (adaptor related protein complex 1 subunit sigma 2)
- MTMR7 (myotubularin related protein 7)
- OPRPN (opiorphin prepropeptide)
- ARHGDIA (Rho GDP dissociation inhibitor alpha)
- ATXN10 (ataxin 10)
- CD40 (CD40 molecule)
- TCP11L1 (t-complex 11 like 1)
- PPP4C (protein phosphatase 4 catalytic subunit)
- UBR7 (ubiquitin protein ligase E3 component n-recognin 7)
- GOLGA2 (golgin A2)
- NFIB (nuclear factor I B)
- FSHB (follicle stimulating hormone subunit beta)
- IRS4 (insulin receptor substrate 4)
- THAP12 (THAP domain containing 12)
- COPZ2 (coat protein complex I subunit zeta 2)
- ANGEL2 (angel homolog 2)
- ATOSB (atos homolog B)
- LOC145678
- LASP1 (LIM and SH3 protein 1)
- ITGA2 (integrin subunit alpha 2)
- PLPBP (pyridoxal phosphate binding protein)
- FBXO9 (F-box protein 9)
- DST (dystonin)
- CCKBR (cholecystokinin B receptor)
- TDRD3 (tudor domain containing 3)
- LHFPL6 (LHFPL tetraspan subfamily member 6)
- IFNW1 (interferon omega 1)
- CDK13 (cyclin dependent kinase 13)
- CEP57 (centrosomal protein 57)
- PPP2R5D (protein phosphatase 2 regulatory subunit B'delta)
- NOTCH1 (notch receptor 1)
- DTNA (dystrobrevin alpha)
- CORO1A (coronin 1A)
- IL22RA1 (interleukin 22 receptor subunit alpha 1)
- FAM234B (family with sequence similarity 234 member B)
- IL6ST (interleukin 6 cytokine family signal transducer)
- COPS8 (COP9 signalosome subunit 8)
- DPT (dermatopontin)
- MT1G (metallothionein 1G)
- CA4 (carbonic anhydrase 4)

Down-regulated or lower (126):
OXCT1, XYLB, CENPS, ASGR1, STAT5B, DMAC2L, ZSCAN12, EPRS1, ZMYM2, CCL19, KYAT3, NALF2, AMD1, BMP4, IFNA2, DCAF6, ETHE1, DDX3X, ADAT1, MEF2C, CCL18, SMAD3, VPS72, ZC2HC1C, SH3BP5,
FAM216A, CAPRIN1, ARHGAP25, BRF2, RFX5, POLG2, SUPV3L1, AKR1C1, AJAP1, AKT3, HMGCS1, BHLHE40, UTP25, ACTN4, SLC25A46, AMACR, TPM1, ADAMTS9, UBE3B, DTNB, LYRM1, ALMS1, RBM15B, PSG6, ANK1,
CROCCP3, EFNA4, ATP6V1D, GH1, GPR161, LINC00574, YJU2, MYL9, FOSL1, BRCA2, ASCL3, ASF1A, H3C11, BLOC1S1, BMP1, H3C8, BLCAP, CASP3, ZSCAN16, CCDC81, COA1, TCERG1, METRN, CTAG2, CD209,
BIN1, NIPSNAP1, RPS6, BLK, UGDH, EED, C2CD2, CENPE, CHRNG, GAPDH, NUP133, CROCC, LINC01565, AP1M2, CMAHP, TMCO1, CYP1A1, CAPN3, ELF5, CASP10, JMJD6, AMIGO2, CDV3, PSMB8, AURKA,
BTBD3, TSSK2, CD47, RUVBL1, DCK, LTA, GNPDA1, GLOD4, COMMD8, BLNK, HMG20B, HOOK1, CUL4B, CDT1, MFNG, KNL1, LBR, ASGR2, CSNK1G1, ELF4, CADM4, DAXX, DDOST, SLC25A16, TIMM17B,
GABRP
